# CRCGN015_MCF10A.WT.HP_24H:I18

Organism: Homo sapiens
Source: Harmonizome dataset Carcinogenome Chemical Perturbation Carcinogenicity Signatures
Set type: small molecule perturbation
Association: gene-small molecule perturbation associations by differential expression of gene following small molecule perturbation
Measurement: gene expression by L1000 assay

hc yellow 4 11.09 um perturbation at 24 h in MCF10A.WT.HP (Carcinogenome)

Increased expression (35):
ADGRE5, CXCR4, MEF2C, AGR2, CCL2, RB1, EDEM1, MELK, IGHMBP2, PLAC8, SATB1, PKN1, CHRNB1, CCDC88C, ST8SIA4, HERC5, KCNA3, SESN1, CNRIP1, CASP10, COQ6, SEMA4D, GIMAP4, STX17, ICAM2,
ITGAM, ALG8, ETV6, CASQ2, OAS2, FCGR2A, SELPLG, SPCS1, TPM3, CD1D

Decreased expression (9):
PPP2R5E, HMG20B, CD81, BASP1, PITPNC1, TENT4A, CXCR5, MAEA, AKAP17A
